# Delivert

Organism: Homo sapiens
Source: Enrichr library LINCS L1000 Chem Pert Consensus Sigs
Set type: genes differentially expressed after treatment with a drug or compound
Resource: https://maayanlab.cloud/sigcom-lincs/#/Download

Up-regulated or higher (248):
ABCG2, ACOT9, ADCY3, ADD3, ADI1, AHR, AKAP12, AKT3, ALCAM, ANK2, ANOS1, ANXA6, AOX1, AQP3, ARHGEF6, AZIN1, BATF3, BBOX1, BCAT1, BIN1, BTN3A2, BZW1, C1QA, CALCRL, CCND1,
CD14, CD34, CD59, CDC14B, CDCA4, CDV3, CH25H, CHL1, CHPT1, CHST15, CLU, CNIH1, COBL, COG7, COQ8A, CPVL, CSE1L, CSGALNACT2, CSRP2, CX3CR1, CXADR, CXCL12, CYBRD1, CYP1A1, CYP4B1,
CYP51A1, CYTL1, DCBLD2, DCUN1D4, DENND5A, DIPK1A, DKK1, DLC1, DLK1, DRC9, DUSP5, DYNLL1, EDNRB, EEF1D, EIF3F, EIF4A3, EIF5, EML1, ENPP2, F2R, FABP7, FAM171A1, FBLN5, FBN1, FBXL12,
FCGR2A, FCGR2C, FCGR3B, FGFR4, FOLR1, FSCN1, FZD7, GCH1, GJA1, GMFG, GNAI1, GPM6B, GPX3, GPX7, HACD1, HGF, HIP1, HMGCS1, HPRT1, HSPA8, ICAM1, ID1, IDH2, IDI1, IL27RA,
IL6ST, ILF2, ITGA1, ITGA4, ITM2A, KCNJ2, KCTD12, KPNA2, KRT5, LAMC3, LAPTM4B, LCP2, LGR5, LMO4, LPAR1, LTF, MAB21L2, MAFB, MAL, MAMLD1, MAPK13, METRN, MKNK2, MRPS16, MS4A4A,
MSLN, MSMO1, NAAA, NEFM, NID1, NINJ2, NMRK1, NPR3, NR2F1, NT5E, ODC1, OSBPL1A, OTULINL, PADI2, PAK1, PAPSS2, PCOLCE2, PDGFC, PDGFRA, PDZD2, PEG10, PELI1, PHLDA1, PHLDA2, PIP4K2A,
PJA2, PLK2, PLS3, PNMA1, PNO1, PODXL, POLR2L, POP5, PPP2R2B, PRDX2, PRKCQ, PRPF4, PSIP1, PTN, PTPRN2, PTPRZ1, PTX3, PUF60, QDPR, QPRT, RAB1A, RARRES1, RASSF4, RBM3, RBM34,
RBMS1, RBP4, RDX, REEP5, RGCC, RGS1, RNASEH2A, RNF167, ROBO1, RRP1B, S100A2, SCD, SCGB1D2, SCGB2A1, SCML1, SELENOT, SELPLG, SEMA3A, SEMA4D, SEPHS1, SERPINA1, SERPINB1, SERPINE2, SET, SFN,
SGCE, SGPP1, SLA, SLC11A1, SLC18A2, SLC2A3, SLC5A6, SLCO2B1, SLIT2, SLPI, SMC1A, SOSTDC1, SQLE, SRPRA, STARD13, STC1, STIMATE, STOM, SYT1, TBC1D4, TEK, TF, TFRC, TGFBR2, THY1,
TJP2, TMEM47, TMT1A, TNC, TNS3, TPPP3, TRIM16, TTN, TUBA4A, TUBB2A, TUBB2B, UCK2, UQCRC2, UTRN, UXT, VSIG4, WIF1, WNT5A, WWC2, XK, XRCC5, YME1L1, ZMYND11

Down-regulated or lower (247):
ACADVL ACKR3 ADAMDEC1 ADCY1 ADGRG6 ADO AEBP1 AGR2 AGRN ALDH1A1 AMIGO2 ANXA1 ANXA4 APOD ARID4B ARNT2 ATP9A BACH2 BCAM BIK BLNK BSG CALCOCO1 CAMK2N1 CBX6
CCL19 CCNL2 CD22 CD79A CD79B CD9 CDC20 CDC25B CDK13 CDK19 CFTR CHIC2 CHIT1 CIAO3 COL16A1 COL4A5 COL5A2 COMP CPB1 CST3 CTSA CTSK DAXX DEFA5 DGKA
DGKD DHDDS DHRS3 DLG3 DPP4 DPYSL3 DTX4 DUOX2 DYNC1LI2 EFNA1 EIF1AY EIF5A ELMO3 EMX2 EPHA4 EPHB2 ERBB3 ETNK1 FADS3 FAM117A FBXO28 FGFR1 FN1 GABARAPL1 GABBR1
GATA6 GCNT3 GDF15 GOLGA8A GPNMB HABP2 HMG20B HNRNPL HOXB7 HOXC6 HSD17B2 HSPG2 IDH3B IFRD2 IGSF3 INPP4B INTS1 ITGA3 ITGB4 ITPR3 JCHAIN JUND KIAA0513 KIAA0753 KLK2
KLK3 KRAS KRT20 KRT8 KRT81 LACTB2 LAMA5 LBH LCN2 LGALS1 LGALS3 LGALS4 LTB LYZ MAOA MAPKAPK2 MARCKSL1 MAST2 MAVS MBOAT7 MED15 MMP2 MMP7 MMP9 MOCOS
MRPS2 MS4A1 MSMB MTUS1 MXRA8 MYO6 NBL1 NEDD9 NEIL1 NFAT5 NFKBIE NINL NIT1 NNMT NUDT9 OBSL1 OLFM4 PAEP PARVB PAX5 PBLD PCGF2 PCP4 PDE9A PDGFRL
PDLIM7 PFKL PGGHG PIEZO1 PIGB PILRB PLA1A PLA2G2A PLA2G7 PLXNB2 POU2AF1 PPP1R13B PPP1R14D PPP3CA PRAME PRELID3B PRR15L PRSS8 PRUNE2 PSMF1 PTGIS PXDC1 PYGB QSOX1 RASGRP1
RBCK1 REG1A REG1B REG3A RERE RETREG1 RFNG RGL2 RGS13 RNF115 RRBP1 SCUBE2 SGK1 SGSM2 SH3BGRL SLC12A2 SLC25A1 SLC25A14 SLC35D1 SLC38A1 SLC39A8 SLC3A1 SLC4A2 SLC4A3 SLC4A4
SLC6A8 SLC75A1 SMARCB1 SORBS3 SPATA20 SPINK1 SPOCK1 SPON2 SRC SRSF11 SSBP3 STAG3 STAT6 STK39 TAF15 TBC1D9 TCIM TCL1A TESK1 TFF1 TFF3 TGFB1 TIMM22 TIMP1 TMEM106C
TMPRSS2 TNFRSF25 TPD52 TPD52L1 TRAPPC3 TRIB3 TRIM22 TRPM4 TST TTC39A TXNDC9 UGT2B15 UGT2B17 VNN1 VPREB3 VPS16 WWP1 ZCCHC2 ZDHHC13 ZNF117 ZSCAN16 ZSCAN31
